# BRCA2

Organism: Homo sapiens
Source: Harmonizome dataset CM4AI KOLF21J CRISPRi Gene Perturbation Atlas
Set type: gene perturbation
Association: gene-gene perturbation associations by differential expression of gene A following perturbation of gene B
Measurement: gene expression by RNA-seq

breast cancer 2, early onset. Inherited mutations in BRCA1 and this gene, BRCA2, confer increased lifetime risk of developing breast or ovarian cancer. Both BRCA1 and BRCA2 are involved in maintenance of genome stability, specifically the homologous recombination pathway for double-strand DNA repair. The BRCA2 protein contains several copies of a 70 aa motif called the BRC motif, and these motifs mediate binding to the RAD51 recombinase which functions in DNA repair. BRCA2 is considered a tumor suppressor gene, as tumors with BRCA2 mutations generally exhibit loss of heterozygosity (LOH) of the wild-type allele. [provided by RefSeq, Dec 2008] (NCBI Entrez Gene Database, 675)

Increased expression (331):
PTGES, GTF3C5, MED25, SLC35E4, ZNF550, ALDH1L1, ADSS1, STAM2, IQCH, AADAT, ARHGEF40, HERC3, MTFR1L, CACNG2, TMEM201, ZNF7, IFT74, MCMDC2, PREX1, PAF1, FAM217B, BTBD17, GCH1, KLHDC7A, MAP3K19,
DMWD, HROB, TMEM52, FAM89B, PCYT1A, SLC35F4, MARCHF4, MADD, TRAPPC2B, SCARA3, CYP1B1, IPO4, B3GAT1, CCDC200, SMIM13, MYO15A, DNAJB9, AQP11, SLC38A7, EXOSC4, ASH1L, TSEN34, TSHZ3, CYB5R1, PCOLCE,
PIGT, TANGO2, PCDHGA10, OGN, ZFYVE1, RELL2, CRYZ, C1orf50, FGF20, COLEC10, TMEM144, GPR162, SPAG17, ZNF284, YOD1, LMO2, IL17RC, MEF2B, CBLC, TUBB1, SFXN3, SIRT2, PLXNB1, KCNMB3, SLC23A3,
ARSA, C12orf75, SYCE2, TRPV2, PARM1, GFPT2, PSMC6, FN3KRP, VSTM2L, CD163L1, ATG9B, RAB18, ELMO3, PKP2, ZNF469, PSD3, IFNAR1, UNC13D, PNMA2, ERN1, VEPH1, IQCC, EHHADH, CDKN2D, TRIM15,
LIPG, MIMS2, TAMALIN, H2AC8, PAK5, TMEM94, PNMA8A, COQ8A, ETFRF1, NCKIPSD, FKBP9, ZNF527, HTRA1, SPEM1, DUSP5, ASB11, PAN2, TLCD5, PHETA2, STPG4, KRABD3, DORIP1, TEX53, SMIM47, REELD1,
SAXO4, FNDC10, ACP7, IHO1, MARCHF11, TEX13C, H2BC17, INSYN2B, ITPRID1, GARIN1B, CASZ1, TMPRSS9, MC1R, ZNF772, ZNF777, PRKCD, PRKCE, DEPDC7, TGFBR3L, GLA, LRRC8C, ARHGAP9, MEDAG, RHOBTB2, ZBTB16,
CLDN1, COX6B2, C1QL1, MNAT1, PRR16, AP1G2, TSPAN2, MFSD1, MYB, STAC2, LTF, ZNF687, ZNF688, PMP22, NPIPB4, ADPRH, RBM48, RGS22, ID4, HSF2BP, C5orf58, MTHFSD, TMEM101, FNDC5, NAIF1,
FRRS1L, ARHGAP22, ANKLE1, AVPI1, ADNP, CNPY4, CT55, RAB40B, PLAU, EDN3, MYBBP1A, ADGRA2, DPRX, ZNFX1, ACBD4, PAQR4, ZNF214, FAM53A, CACFD1, RHBG, PRRX2, TFIP11, SLC24A4, ANKRD13B, CSAD,
ZFP69, RORC, OMG, KCNC3, DTWD1, C17orf107, CACTIN, F12, MORN1, OR4D1, CKMT1A, PLCD3, RGS3, TRPT1, RIMKLA, TMUB2, RIN2, ASXL3, HES1, SHANK3, ADAM12, TEX22, TAP2, FBXL14, THEMIS2,
TAPBPL, ZNF548, SLC7A9, CALHM2, FAM20A, SRP54, CHST8, SLC29A4, PCDHGA6, LIMCH1, ANKFN1, P2RY13, CR1L, IL18, SEC14L5, PDZRN4, FGR, PHACTR3, FSCN3, VSX1, MPZ, CLCN4, TMC1, TCEAL1, CENPF,
ANKH, PROM2, SP2, MAP3K8, HRC, GRM8, NRSN2, RBP7, CDK12, CRYGS, LEMD1, FOXB1, LEFTY2, CA13, TMEM151B, KCNIP4, ZNF454, FOXL2NB, ENG, PRSS35, NEB, ZBTB39, PCGF5, PLK5, ZNF691,
KAT2A, PPIP5K1, GPATCH11, KCNK10, GNPTAB, PYGB, TLCD2, VWC2, OPN1SW, ANGPTL2, MFNG, LRRC45, CAMK2N2, NRG2, SPATC1L, PNMT, ZNF391, CHRM2, POLM, MS4A12, PLEKHA3, DNM1L, SEC11A, MPPED2, POLR3B,
POLR2B, DNAJB11, AUNIP, CTDNEP1, SGCE, EIF4G2, STX3, RGPD2, SCD5, TEAD3, GIT2, AMACR, BRSK1, C1orf94, NRXN3, RHBDL2, MARVELD2, NF1, HMGN5, TSC22D4, GAPVD1, SCAMP3, SMAD7, FRMD6, CES2,
CCDC138, STAU2, CDH18, TRIM21, EIF2AK2, REPS2

Decreased expression (232):
ERGIC2, RRP1, FBXW8, CHFR, ZNF791, ATP1B2, ZMIZ1, PCBP3, TVP23B, LDHB, SAC3D1, MIER2, DDA1, MRPL23, R3HCC1L, GEMIN6, MSRB1, MT1H, ARL6IP5, PANK3, LPAR3, TPM1, THUMPD3, ISCA2, AEN,
APLF, LTN1, USP4, GTPBP2, PDGFA, EPC2, RNF217, POT1, EGLN3, ANXA11, TSR2, SMIM11, COPS5, MBD3, LRRC28, SPINDOC, KLHL25, KLHL29, DHX35, SNX12, MICU3, ATP5MJ, SH3GL1, CAPN7, CPOX,
KCTD7, NEXMIF, NDUFAF3, H2AC14, PLEKHH1, MICOS10, MAVS, IPPK, ATPSCKMT, PRMT8, PRUNE1, TRPM4, REPIN1, IQCK, ZDHHC5, TP53RK, FLYWCH2, SLC26A2, BNIP2, MAX, BICD2, SRSF2, AP1B1, NHSL2, SLC16A4,
SHROOM2, C8orf76, TTC7A, MEAK7, SENP8, PNPLA4, RBM5, ACIN1, MUC3A, CCSER1, ZDHHC18, TRIM23, LRIF1, B4GALT4, GOLT1B, NDUFA12, CDT1, IFT88, MTIF3, SUFU, KIF3B, MRPL44, AAR2, WDR3, OXA1L,
ATP6V1E1, NSUN4, ERCC5, MTCL2, DBR1, RAB39A, TMEM67, GCNT2, WDR46, RHBDF2, LAPTM4A, RPL6, PLOD1, HTATIP2, SIAH2, FJX1, HSP90AA1, UHRF1, HDGF, FAM50A, MAP3K21, TM9SF2, MFAP2, CHCHD10, PACS2,
RP9, NIP7, RUBCN, CCP110, GHITM, FNTB, XKR4, TFE3, ARHGAP39, TRMT5, CXCL12, C5orf24, ACTC1, TSLIG2, RPL22, FIS1, BID, BCL11B, PRPF39, MT1X, MIB2, PSMB1, MRPS18A, IGFBP2, ELMOD2,
WDR47, ZNF684, ZDHHC16, COX10, ZNF836, PIP4P1, MBOAT7, ZNF320, YDJC, RAB35, SHROOM4, CDC26, AIDA, NOM1, IFT25, OTULINL, TZMP1, FAH, SLC9A9, MTARC2, PGCKA1, CFAP46, TMEM163, STEEP1, NOSTRIN,
COMMD9, ANO2, CSGALNACT2, TRAPPC2, KCTD17, ZNF512B, SYT11, WDR13, OPTN, ZNF514, FURIN, GADD45A, MXD4, LAD1, SPPL2B, ACBD7, LMBRD2, ACTR8, G6PD, PHF1, TMEM70, ZSCAN21, PITRM1, ZFP30, NOS1,
CCDC28B, UBOX5, STARD4, NEURL1B, FAM120B, DTD2, KCTD6, TRIM26, ZNF552, FYCO1, TNFAIP1, AKT1S1, PAPLN, ZNF174, SNX32, RPS28, LCAT, ZNF44, CCDC181, SGSM1, ST14, AJUBA, ANKRD34B, SCAF1, ZNF184,
PXMP2, TTC8, SOX15, ZNF202, SCGN, KLHL22, RABEP2
